STAT3 KO MOUSE GSE38375 CREEDSID GENE 2479
Mus musculus, Enrichr library TF Perturbations Followed by Expression

Study: GSE38375
Set type: genes differentially expressed after knockdown, knockout, mutation or overexpression of the named gene
Resource: http://www.ncbi.nlm.nih.gov/geo/

Up-regulated or higher (268):
Abraxas2, Actb, Actn1, Actn4, Actr3, Ankrd13a, Ap1b1, Aplp2, Arhgap45, Arhgdia, Arhgef1, Arid1a, Atp11b, Atp6v0c, Atxn7l3, B2m, Bach2, Btg1, Calr, Canx, Cbfb, Cblb, Cd3e, Cd69, Cd74,
Cd82, Cdc42se2, Cdk19, Cfl1, Chtf8, Clint1, Cnot1, Cnot6, Copa, Cpne1, Ctbp1, Ctdsp1, Ctsd, Ctss, Cxcr4, Cyfip2, Cyrib, Dctn1, Ddx5, Dennd5a, Dgka, Dhx15, Dnajc7, Dock11, Dock2,
Dusp2, Eef1b2, Eeig1, Egr1, Eif1, Eif4a2, Eif4g2, Eif5a, Elp2, Ep300, Ero1a, Ets1, Ezr, Fam107b, Fam169b, Fam78a, Fos, Fth1, Fyb1, G3bp1, Gbp2, Gdpd3, Gimap8, Glyr1, Gnai2,
Gpsm3, Gramd1a, Gripap1, Grk2, Gsk3a, Gstp1, Hnrnpa2b1, Hnrnph1, Hnrnpk, Hnrnpm, Hnrnpu, Hnrnpul1, Hp1bp3, Hspa5, Ice1, Ikbke, Ikzf1, Ilk, Ino80, Irf1, Ivns1abp, Jak1, Jak2, Jchain, Jund,
Kdm2b, Kdm3a, Klf2, Kmt2a, Kmt2b, Lat, Lbr, Lfng, Lpxn, Ly6e, Map4k2, Matr3, Mbnl1, Mcl1, Mef2d, Mink1, Mknk2, Morf4l1, Msn, Mtm1, Myb, Mycbp2, Myh9, Nae1, Nfkb1,
Nfkbia, Nfkbid, Nherf1, Nlrc5, Nr4a1, Nsmce4a, Ntmt1, Nup153, Odc1, Oga, Ogt, Osbp, Oxt, P2ry10, Pcbp2, Pced1b, Pcnx3, Pdcd4, Pik3cd, Pitpnm1, Polr2a, Pou6f1, Ppp1r18, Ppp2r5a, Prkch,
Prpf8, Cap1, Psme2, Ptprc, Qrich1, Rab8b, Rad21, Ranbp10, Rasa3, Rbm7, Rc3h1, Rela, Relb, Retreg2, Rilpl2, Rnf111, Rnf145, Rnf213, Rpl10a, Rpl11, Rpl13, Rpl13a, Rpl14, Rpl21, Rpl22,
Rpl23a, Rpl27, Rpl27a, Rpl32, Rpl37a, Rpl4, Rpl7, Rplp2, Rps10, Rps13, Rps15a, Rps20, Rps21, Rps24, Rps27a, Rps28, Rps29, Rps4x, Rps7, Rps8, Rps9, S100a8, S100a9, S1pr4, Sash3,
Satb1, Selenow, Senp3, Sesn1, Setd1b, Setx, Sf3b4, Shisa5, Sidt2, Ski, Skil, Slc28a2, Slc38a2, Smad4, Smad7, Smap2, Smchd1, Snrnp200, Snx17, Sptan1, Ssh2, St8sia6, Stag2, Stat5b, Stk38,
Stk4, Sumo2, Svil, Tcf7, Tdrp, Tff1, Tgfbr2, Tle5, Tmbim6, Tmem123, Tmem131, Tmem234, Tmem64, Tmsb10, Tnfaip3, Tnfrsf4, Tnip1, Tnks2, Tnrc6a, Tob2, Lcp1, Traf1, Trim28, Tuba1a, U2af2,
Ubald2, Ubc, Ube2n, Ubp1, Ubr4, Vasp, Vps37b, Wipf1, Xist, Xpo1, Xpo6, Ypel3, Ythdc1, Ywhae, Zbtb18, Zfp36l1, Zfp36l2, Zhx2

Down-regulated or lower (213):
Rabggtb, S100a13, Pttg1, Neurl3, Rps26, Eef1a1, Rpl10, Cmas, Rpl15, Tmem71, Sft2d1, Kcnn4, Hsp90ab1, Rnf125, Rack1, Fxyd5, Ppia, Rabac1, Chchd2, Cox6b1, Gpr171, Emb, Nsa2, Csnk2b, Tma7,
Atp5mc3, GIMAP3P, Arpc2, Npc2, Rpl3, Srgn, Ndufa1, Gas5, Prdx3, Sec11a, Ndufa3, Gpx4, Psma4, Fnta, Tspo, Rpl19, Rpl18a, Serp1, Mrps18c, Sub1, Cd48, Rpl7a, Timm13, Ptma, Paip2,
Crbn, Sun2, Dap, Ndufa8, Itm2b, Ppp1cc, Hnrnpc, Rell1, Rnf167, Rpl6, Sirt7, Malat1, Smc4, Rps15, Ccnl1, Rpl23, Vps28, Icam2, Pdia3, Gmfg, Rpl26, Rplp1, Rbbp4, Rps14, Calm2,
Hnrnpdl, Psmb4, Cdk2ap2, Eif4a1, Tmem50a, Itm2a, Ndufa13, Rpl41, Dnajc15, Chmp4b, Arf1, Stat4, Pfdn6, Cox4i1, Gltp, Psma2, Rpl36al, Rpl36a, Rpl8, Cd52, Srsf5, Tuba1b, Plcxd2, Dad1, Morf4l2, Ywhah,
Atp5pd, Cd53, Rpl9, Dnajc8, Rpl12, Btg2, Rpl18, Selenop, Cd9, Slc25a5, Tbca, Bud31, Glod4, Ranbp1, Tecpr1, Ramac, Rbbp7, Sdhb, Srrm2, Gpr18, Acp5, Rps25, Cd2, Rps2, Higd2a,
Tec, Arl6ip1, Myl6, Gramd2b, Rpl38, Cd3d, Syf2, Selenok, Ctcf, Rpl22l1, Hspe1, Zfand6, Psmd8, Capzb, Trmt112, Eif3h, Ldha, Ngdn, Srp9, Rps11, Hax1, Rplp0, Tes, Ltb, Npm1,
Arhgdib, Kxd1, Atp6v0e, Rp9, Smpdl3a, H3f3b, Tpt1, Ppp1ca, Emg1, Clk1, Pfdn5, Ppib, Txk, Crlf3, Cdc42, Cct5, Pcna, Cox6a1, Uqcrh, Rap1b, Cytip, Rgs2, Uqcrfs1, Ndufb11, Uqcrb,
Psma3, Cript, Magoh, Rps5, Rps19, Spcs2, Gimap6, Ccs, Snrpg, Fau, Snrpe, Cox14, Srp19, Nme2, Idh3g, Eif3k, Dynlrb1, Tspan13, Eif3e, Laptm4a, Eef1g, Sell, Psmd4, Arl6ip5, Naca,
Crlf2, Gimap4, Mrpl24, Atp6v1d, Man2c1, Nop10, Erh, Cox7a2l, Rpl28, Neat1, Psenen, Cnp
